# S0-EE-YLU9_1uM

Organism: Homo sapiens
Source: Harmonizome dataset NIBR DRUG-seq U2OS MoA Box Gene Expression Profiles
Set type: drug perturbation
Association: gene-drug perturbation associations by differential expression of gene following drug perturbation
Measurement: gene expression by RNA-seq

Dose=1uM, PAK1 inhibitor targeting PAK1 (Novartis, 122187564)

Increased expression (4):
S100A2 S100A6 KRT17 VAPA

Decreased expression (5):
SNAPC1 CAV1 FSCN1 CLPTM1L TNNT2

Link: https://pubchem.ncbi.nlm.nih.gov/compound/122187564
